Cefdinir
Homo sapiens, Enrichr library LINCS L1000 Chem Pert Consensus Sigs

Set type: genes differentially expressed after treatment with a drug or compound
Resource: https://maayanlab.cloud/sigcom-lincs/#/Download

Up-regulated or higher (247):
VCL TIAM1 EIF1AY ZHX2 COL4A6 PHF2 PLCE1 PTK2 BNC2 SETBP1 KDM5D CACNA2D2 TBL1X ZNF532 PIAS3 CCNB1 SMC2 AQP1 CYP4B1 CFI ARID1A LPXN PDGFRL NPIPB3 PFN2
FNBP1 COL14A1 CHD1L CIT CACNA1D ZNF586 TNKS HNRNPA2B1 GUCY1A1 SIK1 LRIG1 SMARCA1 XPO7 NEFH PLTP CDC42EP4 GREB1 EDEM1 IFI27 RAB15 KCNJ15 MDK MELK SPEN MAOA
ESR1 IGFBP6 TGFA PUF60 ELP1 GNAQ RBM5 CD1E BCAM TSPAN5 PSIP1 SFRP4 CCNB2 IGF2BP3 KMT5B ASAP1 WDFY3 KANK2 TBX2 MX1 YTHDF1 PDGFC CPA3 KLK6 TXLNA
ITM2A SFTPD ADGRF5 ZNF22 NCAPH PCM1 SUPT16H RBP1 PRKDC CHD4 NT5E FGFR1 PLXNA2 LBH PLXND1 PCSK5 SORL1 SFTPA2 ANO1 MCM3 ERG MLLT11 GALNT7 PTPRE PRL
HSPA5 PTN EFR3A DAPK1 GRIA2 PDZD2 TCIM METTL3 ABCC4 SLCO1B3 PPP4R1 S100A2 NSD2 LAMC1 VCP MATN2 AHR SMARCA2 TEX10 F13A1 PTCH1 KRT7 ISLR TPBG IGF1
ITPKB RHOBTB2 PNN HHEX ECPAS APLP2 GALNT12 ASRGL1 PBX3 PUM3 KRT8 ACSL5 ATRX TP63 WWC3 PLAT CAPRIN2 DDX5 PGC LPCAT1 PARP2 SPRY4 NCAPD3 SLC34A2 COL4A5
ALCAM EPCAM CD163 ENO2 CST1 WIPF1 PPP1R13B ITGA3 ANKRD28 GALNT2 A2M POGK TENM1 TNFRSF21 SOX17 PODXL SFTPB FABP5 CYB5R2 SLC27A3 RALGAPA1 ADGRL2 MBOAT7 ALDH1A3 RBPMS
SLC4A4 RBM26 TUBB6 THSD7A CA12 S100PBP SLF2 SLK ZBTB20 ALDH5A1 CHL1 RNASE1 FXYD3 PTPN13 PTPRN2 ANOS1 SPARCL1 DUSP6 NAA15 CCDC86 RGCC TTC28 F3 CNOT4 ZNF512B
HOXA5 DOCK9 P2RY14 CD93 LAMP3 RPS4Y1 FZD10 RGS5 C3 BRD2 UGDH MAP7 BCL2 DLG5 SYNE1 TGM2 DLC1 TACSTD2 ZNF638 ARAP2 AGTR1 MEOX2 PXN LSM5 RET
ZNF551 SECISBP2 MSLN DST MPZL2 PTHLH PACSIN3 LPAR1 KLK10 MTUS1 CADM1 CELSR1 ABLIM1 ZSCAN18 SFTPC SPRY1 UPK3B TRIM32 IFI16 ZNF12 MAN1C1 LAMA5

Down-regulated or lower (244):
AAMDC ACTA2 AKR1B10 ALDH2 ALDOA ALDOB AMDHD2 ANG ANXA4 ARG1 ARPP19 ASL ASS1 ATF4 ATOX1 ATP6V0C ATP6V0D1 AZGP1 BAMBI BCL10 BET1 BIRC3 BTG1 BUD23 CAMP
CARHSP1 CARMIL1 CASP10 CBS CCK CCL20 CD55 CDA CDH17 CDKN1A CDKN1C CEACAM6 CEACAM8 CEBPB CEBPG CEMIP CES2 CHAC1 CHMP6 CHPT1 CIAO2B CIB1 CIDEC CITED2 CLEC2B
COL11A1 COQ8A COX4I1 COX5B COX6B1 CPD CRIPT CRISP3 CRYAB CRYM CSTA CTH CTSG CXCL12 CXCL8 CYBRD1 DCXR DDIT3 DEFA4 DEFB1 DLD DLX2 DSP ECHS1 EIF3F
EIF3G ELANE ENC1 EVI2A EXT1 FABP7 FADS3 FCN1 FGF13 FGR FHL1 FLNA FOXC1 FXYD2 G0S2 GABRP GALNT6 GAPDH GAS1 GCH1 GOLT1B GOT1 GPRC5B GRN GUK1
HBP1 HEBP2 HERPUD1 HMOX1 HTRA1 IDH2 IER5 IFI30 IKZF1 IL1B IL32 INSIG1 JOSD1 KAT8 KDELR3 KIAA0513 KLF2 KRT14 KRT16 LCN2 LGALS3 LGALS4 LMCD1 LOX LRRC8D
LYRM4 MAFB MAL MAP1LC3B MARCKS MFGE8 MGST3 MICB MPC1 MSRB1 MT1E MT1G MT1H MT1HL1 MT1X MT2A MUC5AC MXI1 MXRA7 MYLK NAMPT NDUFB5 NDUFS7 NDUFV1 NMU
NPTX1 NSA2 NUPR1 NUSAP1 OLFM4 PDZK1IP1 PEG10 PGLS PHYH PI3 PIP5K1B PLAC8 PNPLA2 PNRC1 POLR2I POLR2J PON3 POSTN PPP1R1A PPP4C PRKAR2B PRSS3 PSMB3 PTX3 PYCARD
RBP4 RNASE3 RND3 RNF167 RPA3 RPL36 RPS5 RSL1D1 S100A7 S100A8 S100A9 S100P SAR1B SCAND1 SDC1 SEPHS2 SERF2 SERPINB2 SESN1 SF3B5 SGCE SH3GL2 SLC17A7 SLC25A46 SLC2A3
SLC31A1 SLC67A1 SLPI SPSB3 SRPK2 SSR4 STC2 STMN2 STUB1 SUGCT SULT1A1 SUPV3L1 SURF1 SV2B SYNDIG1 TAF10 TAGLN TALDO1 TECR TGFB1 THBS2 TMEM135 TMEM158 TMEM208 TMEM45A
TNFRSF11B TOB1 TOX3 TSPAN31 TSPO TST TUBA4A UBE2B UQCRC2 USP7 VNN1 VPS37B VSNL1 WIPI1 WTAP XYLT1 YIPF5 ZNF277 ZNHIT1
